Set: CRCGN010_HEPG2_24H:D05
Species: Homo sapiens
Database: Harmonizome dataset Carcinogenome Chemical Perturbation Carcinogenicity Signatures
Description: hexylresorcinol 2.51 um perturbation at 24 h in HEPG2 (Carcinogenome)
Set type: small molecule perturbation
Association: gene-small molecule perturbation associations by differential expression of gene following small molecule perturbation
Measurement: gene expression by L1000 assay

Increased expression (906):
CXCL2, RRS1, PFKL, NUDT9, MAP7, NR1H2, AMDHD2, CIAO3, CCL2, CASP2, STIMATE, CSK, INPP4B, CARMIL1, DENND2D, MSRA, MAMLD1, KLHL21, CCDC92, KCNK1, EPHB2, PWP2, RPP38, ABCC5, IKBKE,
ATP11B, SUV39H1, CHMP6, LAGE3, ADGRE5, UBQLN2, ANO10, ADRB2, DOCK5, PPP1R13B, DEFB126, PNKP, PRR15L, CLPX, GATD3, PPARG, SMARCD2, EDDM3B, RRAGA, P4HTM, RXYLT1, RELB, NMU, TBPL1, ADAM7,
ULK1, SQOR, ASIC2, CRISP1, IL12A, BRWD1, KIF5C, PFKFB4, NAA11, PPP2R1A, GP6, HDGFL3, HLA-DMA, GNAT3, ELSPBP1, REM1, EDDM3A, DGKG, NR3C1, OR1G1, FSCN2, OPN1SW, TTC21B, GFOD1, CXCR4,
PRDM9, TLR6, HERC6, POU3F4, KCNE1, SPINT4, RNF122, FAM204A, ACOXL, E2F2, TIAM1, CDON, PIP4K2B, B3GALT5, HSPA1A, AMHR2, CRYGB, CCNA1, ZNF460, SLCO5A1, ZNF343, GNG13, ADAM18, KNL1, CLDN14,
GCM1, PRICKLE3, LRRTM2, FOXD2, PRAMEF13, RASSF9, GLP2R, DUSP21, CATSPERB, OR2F2, OR3A3, XCR1, GSTZ1, MLNR, ADAMTS20, DYNLT3, AANAT, CYP2R1, MMP27, HTR1F, NPBWR2, NOCT, KDM5A, MGAM2, USP53,
MAGEC3, FOXD3, TMEM223, SSX1, CFAP43, EXOC6B, SLC30A10, TREH, MTMR10, MRM1, MC5R, HS3ST3B1, PACSIN3, IFNA1, PRH1-TAS2R14, ASCL2, PDE9A, GFM1, PAQR5, NPY4R2, SLC5A2, IL10, OR7A10, AGAP2, DMTF1,
HTR1D, IL21, AGL, RAVER2, FBXO22, TANC2, GPX5, CABP5, MROH9, POU3F3, SLC24A4, HNF4G, GPR68, ZBTB6, ANKRD34C, NGF, OR1A2, EPN2, BSN, LINC02210-CRHR1, KCND1, LCOR, LGALS13, PACS1, ZNF80,
LINC02854, CASS4, VPS50, SPATA17, NRDE2, BMP3, ZNF157, RPL39L, OR11A1, KRT36, PRKCE, GPR132, CCDC144A, HOXB8, FAM90A1, ABHD6, POLD1, TDRKH, CWC25, BRINP3, H2BC12, NDUFAF5, SLC5A12, TUBAL3, FOXC2,
ELOA2, GCM2, KRTAP2-3, ZFY, RRAGB, PARD6B, EGR4, CNNM1, NTRK1, COL19A1, ADAM21, GLRA1, PPP1R3A, OR10J1, CAPN11, OPRD1, EFNA2, WNT2B, CNTN5, MAGEB3, ZNF674, TEX12, WDR25, LRRC49, PPFIA4,
GYPE, ADAM30, PHF14, BEGAIN, GP5, DDX54, GIPR, COQ8B, ANP32D, NPHP1, TSSK1B, EDA, CCL1, IFNA8, OR2J2, SLC25A30, LTA, CCDC177, PCDHGA11, MLH3, YIF1B, GPATCH2L, NTNG2, GFRA4, ZNF407,
GUCA1B, MSH4, TBL1Y, PLSCR2, IL17RA, AKAP5, S100A5, ASH1L, KCNK13, TFAP2C, NKX2-5, SPICE1, PAPOLB, SEC14L4, JPH3, RAPGEF1, PARP11, PTH2R, CDY1, AKAP3, SLC2A4, AGPAT3, ZNF234, DRP2, CCDC33,
OR2J3, SCN2A, CCT8L2, CDH8, MRLN, PPEF2, SNTG2, OR2B6, NTN1, OR3A1, MTNR1A, NYX, ZNF225, MNX1, P2RX2, OR1D4, SLC22A5, NRXN2, TAAR2, GLRA3, GPR22, DIAPH3, TAF1, TAS2R3, PKLR,
DLX4, IQSEC3, GGTLC1, FOXB1, LMTK2, TRPM2, PTTG2, FBXO41, STMN4, FZD7, KIF24, PPP4R4, CFAP68, GPR25, BCO1, GRM5, MGAM, OR7E24, SEMA7A, TRPM8, GJA3, CYP46A1, CPED1, TRPC5, TAS2R4,
ADAMTS6, TBR1, NOX3, RAB40A, GALR2, TRAIP, ZNF780B, CACNA1D, CLCN2, GRIK3, RFPL1, PHEX, SIX3, SIRT4, USH2A, ADRB1, HCN4, FAM135A, CT55, LRTM1, GTPBP10, CHRNA6, IL18, PURG, AP4E1,
KIF1C, GSC2, ZNF440, KCNA1, GPR135, RYR2, APOL5, FRMPD4, AGBL3, CACNG2, EVL, TRMT9B, IL9, PRKCH, PF4V1, HIC1, CENPQ, ZNF226, HAVCR1, VENTX, ZNF180, ATP8B3, NIPSNAP3B, MAGEA11, CDADC1,
PPIL6, IKZF1, OR5I1, FEZ2, PDZD7, SLC35F5, MC3R, ADRA1B, IHH, GRIN2B, GABRA3, MAGEC2, CDH9, RBMY1J, BAD, CDH20, TRAPPC10, SHH, SYTL3, DDX51, SPO11, CCNO, COLEC10, PRKN, RBFOX1,
TRIM11, ASIC4, AFAP1, NEUROD4, RNASEL, ADGB, S1PR2, FBXO40, EHMT1, KCNV2, RHCE, PKD2L2, ADAM29, ZNF81, MAGIX, FBXW10B, GPR15, OCM2, VHL, FZD1, CCR8, KCNJ10, ADRA1A, RNF17, TRABD,
OR7A17, BMP15, PKN1, RAD54B, CCDC121, RHD, TSPO2, PPARGC1B, TLL1, SLC34A1, IFNW1, IL17F, ADGRG1, CRYBA1, LSR, TAS2R16, MEST, THSD4, HAPLN2, IFNA5, HRH4, CBX2, TCL1B, HOXD3, KLRC4,
ATP1B4, CCDC134, SOX30, POU4F2, SLC13A4, PCSK1N, LPAR2, PLEKHS1, ACP3, BCL2L14, OVOL3, MDM4, TLR7, RAB21, NOL3, FN3K, HTR3B, USP29, H4C7, HERC3, SOX1, PAX4, FSTL4, TRDMT1, CCKAR,
KDM4D, LRRC31, CELA2B, SRC, DMRT1, UNC93A, CNKSR2, S1PR5, IL26, ZNF492, NSUN7, SBNO1, PREX2, PEX11A, CHRNA4, JMJD4, PLEKHG5, AIPL1, SLC17A3, CNGB1, TULP1, AMOT, RAG2, CNTN6, DBF4B,
PAX7, LOC102723996, ASIC3, FABP6, GPR173, IMPG1, IL4, CDH12, SLC28A3, CHRNB4, ZNF214, RFX3, MAST2, CSRP3, SOX21, PDE12, KCNAB3, UTY, TAS2R8, IFNA2, GJA9, SGCG, DPF1, NME8, TLL2,
ZNF362, KCNJ6, SCYL3, NMBR, MTMR7, OR1E1, IL22, MYOM2, GATA2, MAFK, CAMK2B, CKMT2, TRPC4, BMP10, GALNT8, OR2W1, TRDN, POU6F2, ERCC4, KLHL11, MAGEB1, LIM2, LGSN, JHY, CFAP46,
VWA7, GNRH1, HES2, MAGEB4, SSX3, ZNF254, RAD21L1, SLC25A4, GPRIN2, KAZALD1, DKK2, SSX4B, KCNG2, GUCY2F, KRTAP1-3, CD200R1, TPD52L1, COX6A2, RAX, CARD14, MSI1, SPTA1, SCAPER, MAGEL2, PNMA3,
ARK2N, FBXO24, PDE6B, TBCEL, BCL3, GPR32, CHD6, TSHB, LRRC23, HID1, CSRNP3, LGALS14, TPSD1, FRRS1L, SLC37A1, GDF10, ZNF613, CENPC, RNFT2, OR10H2, OR3A2, SMG1, HOXA2, GNGT1, NXPH3,
CENPO, LILRA1, ADCY10, CCNF, PLEKHA6, CA5B, PRSS50, H1-1, PLA2R1, MAGEH1, TEF, OR10H3, CHRM5, DOP1B, PSORS1C1, SPATA6L, CTAGE1, ATG16L1, MYLK3, POU1F1, LFNG, SLC27A3, ZBTB33, CRISP2, GPR39,
MTUS2, OPCML, CCDC82, KIF26B, ZNF442, SPATA31C1, RPS6KA5, RNF186, ASTN1, CMKLR2, MBTD1, ZNF3, CHRM2, PSKH1, F2RL2, KLHL22, LSM14B, MKLN1, DLGAP1, FRMD1, ANKS1B, PCDHB8, RPS6KA1, HTR6, PORCN,
DDX4, AGGF1, NEU3, KRT12, FSHR, PBOV1, PRKG1, FOLR3, NR2E3, MEP1B, NCR1, ADNP, SOX14, RGL4, RUNX2, FOXN1, TEC, AMELX, LILRA5, SLC25A21, CLEC4E, SIGLEC8, SPACA1, DOT1L, MCF2L2,
TNN, ZIC4, OR1A1, SLC18A3, FAM13C, HHLA2, CAPN9, AMBN, ADAM2, MAPKAPK5, DGKI, GCNT4, JAK3, TSKS, LUZP4, LMO7, TNFRSF8, PIWIL1, SHOX, GRIK4, HMHB1, CYP4F12, ZNF391, EPHA3, ADGRB1,
LIMD1, ALMS1, GPR31, NR0B1, ITGB8, CAPN5, TOP3B, SPOCK3, UPK2, RIBC2, GNGT2, MYOT, OSBP2, SLC8A1, TMEM59L, MTRF1L, GRIK5, PRAME, NRIP2, URB1, SYTL2, TSGA10, NHERF2, ZNG1A, BAG4,
WNT7B, SPATA31A3, TP53AIP1, STARD3, SEMA3D, KRTAP9-9, PDE4B, APBB1, TRAF4, CNOT3, IKZF2, EXTL1, NPFF, NPVF, PCNT, ADRB3, SH2D3C, CDC42EP4, IRGC, SOCS4, WDR4, MLLT1, TMEM143, WRNIP1, PNLIPRP2,
USP5, KATNA1, KCNC1, GSTA3, E2F1, TIGD6, SSX2, MAGEC1, GABRR1, NOL10, USP21, ZNF124, PDE4D, GABRA6, MCCC1, HCRTR1, KRI1, SOCS6, KCNJ13, LOC124900275, AP4M1, CPT1A, TBX4, HPCAL4, ERMAP,
HPSE2, LRRC3, HECTD4, CALCR, TNFAIP2, P2RY4, CYLC2, PAX9, MIMS2, PHKA1, TAS2R13, ASB4, MLYCD, PIK3R2, CAPN6, EFHC2, GPR162, HOXD12, KLHL36, ELF3, MYO3A, COLQ, ADARB2, COL4A6, TNIP3,
PCDH11X, PRKAA2, MCM9, GATA1, CDK19, SSTR2, GPR75, HROB, FAABTP, PDE6H, GALC, GABRQ, PTPN20, SLC22A4, LPAR4, SACK1E, PYCR3, RPGR, ADAMTS9, ACHE, TSBP1, TLR1, TAS2R7, ATP2B1, IL11,
ASTE1, ATXN3L, BTC, PLEKHA2, SOS2, CAMTA1, CYSLTR1, TRIM49B, PRDM5, GPR6, LCT, GJA8, FGF12, SCN10A, RIT2, ARID4A, MIS18A, ZNF428, PDE6C, NEUROG3, CLEC5A, ST7L, PAPPA, APBA1, POU4F3,
H2BC17, VAV2, CRHR2, ECEL1, SNRNP35, SP4, EPM2AIP1, ADRA1D, PPIAL4H, DUSP2, TACR3, THPO, ARPIN-AP3S2, PAMR1, RUNDC3B, SLC1A7, MYH15, ABCB9, MMP25, LRIT1, ANKH, SCN7A, ERBB4, GABRA5, GOLGA6B,
MAGEB2, OPN1MW3, DIO3, CEP41, TAS2R9, OR2B2, AGTR2, ASPA, RASAL1, AHI1, TSHZ2, KCNE2, DUSP9, OR10C1, DDHD2, COL9A1, MIS18BP1, LATS1, BEST1, PCDHGA9, ZNF365, KRTAP5-3, APOBEC2, ADCYAP1R1, APOA4,
ZNF385D, A4GNT, PCDHB1, GRM1, TRANK1, TAAR5

Decreased expression (109):
- DNM1L (dynamin 1L)
- THAP11 (THAP domain containing 11)
- TRIB3 (tribbles pseudokinase 3)
- CCDC86 (coiled-coil domain containing 86)
- C2CD5 (C2 calcium dependent domain containing 5)
- STUB1 (STIP1 homology and U-box containing protein 1)
- CDKN1B (cyclin dependent kinase inhibitor 1B)
- CD320 (CD320 molecule)
- UBE3C (ubiquitin protein ligase E3C)
- CDC20 (cell division cycle 20)
- DSG2 (desmoglein 2)
- ENOPH1 (enolase-phosphatase 1)
- LAP3 (leucine aminopeptidase 3)
- VAT1 (vesicle amine transport 1)
- DUSP6 (dual specificity phosphatase 6)
- ISOC1 (isochorismatase domain containing 1)
- GOLT1B (golgi transport 1B)
- MRPS16 (mitochondrial ribosomal protein S16)
- YARS2 (tyrosyl-tRNA synthetase 2)
- IDH1 (isocitrate dehydrogenase (NADP(+)) 1)
- TARBP1 (tRNA guanosine 2 -O-methyltransferase TARBP1)
- NUP85 (nucleoporin 85)
- ZDHHC6 (zDHHC palmitoyltransferase 6)
- ITFG1 (integrin alpha FG-GAP repeat containing 1)
- PCCB (propionyl-CoA carboxylase subunit beta)
- PLS3 (plastin 3)
- OXA1L (OXA1L mitochondrial inner membrane insertase)
- CNDP2 (carnosine dipeptidase 2)
- KDM3A (lysine demethylase 3A)
- HACD3 (3-hydroxyacyl-CoA dehydratase 3)
- SLC7A5 (solute carrier family 7 member 5)
- GTPBP8 (GTP binding protein 8)
- PPP2R3C (protein phosphatase 2 regulatory subunit B''gamma)
- POLR2I (RNA polymerase II subunit I)
- HAT1 (histone acetyltransferase 1)
- IARS2 (isoleucyl-tRNA synthetase 2, mitochondrial)
- ZNF586 (zinc finger protein 586)
- CAB39 (calcium binding protein 39)
- LYPLA1 (lysophospholipase 1)
- MRPS2 (mitochondrial ribosomal protein S2)
- TM9SF3 (transmembrane 9 superfamily member 3)
- ATP6V1D (ATPase H+ transporting V1 subunit D)
- RAI14 (retinoic acid induced 14)
- COG4 (component of oligomeric golgi complex 4)
- HERPUD1 (homocysteine inducible ER protein with ubiquitin like domain 1)
- HMGCS1 (3-hydroxy-3-methylglutaryl-CoA synthase 1)
- PCK2 (phosphoenolpyruvate carboxykinase 2, mitochondrial)
- CCNB2 (cyclin B2)
- NT5DC2 (5'-nucleotidase domain containing 2)
- ITGAE (integrin subunit alpha E)
- CCNB1 (cyclin B1)
- CHMP4B (charged multivesicular body protein 4B)
- NCK1 (NCK adaptor protein 1)
- PFDN1 (prefoldin subunit 1)
- G3BP1 (G3BP stress granule assembly factor 1)
- TOR1A (torsin family 1 member A)
- PEG10 (paternally expressed 10)
- YME1L1 (YME1 like 1 ATPase)
- GNAS (GNAS complex locus)
- PPP2R5E (protein phosphatase 2 regulatory subunit B'epsilon)
- TBCB (tubulin folding cofactor B)
- TM9SF2 (transmembrane 9 superfamily member 2)
- PTPRK (protein tyrosine phosphatase receptor type K)
- MAPK13 (mitogen-activated protein kinase 13)
- DNMT3B (DNA methyltransferase 3 beta)
- CASP3 (caspase 3)
- MTHFD2 (methylenetetrahydrofolate dehydrogenase (NADP+ dependent) 2, methenyltetrahydrofolate cyclohydrolase)
- INTS13 (integrator complex subunit 13)
- RHEB (Ras homolog, mTORC1 binding)
- TRMT112 (tRNA methyltransferase activator subunit 11-2)
- SNRNP25 (small nuclear ribonucleoprotein U11/U12 subunit 25)
- MAP4K4 (mitogen-activated protein kinase kinase kinase kinase 4)
- ASDURF (ASNSD1 upstream open reading frame)
- COG2 (component of oligomeric golgi complex 2)
- JPT1 (Jupiter microtubule associated homolog 1)
- EMC7 (ER membrane protein complex subunit 7)
- NGRN (neugrin, neurite outgrowth associated)
- MRPL3 (mitochondrial ribosomal protein L3)
- GNPAT (glyceronephosphate O-acyltransferase)
- FABP5 (fatty acid binding protein 5)
- LBHD1 (LBH domain containing 1)
- DNAJA3 (DnaJ heat shock protein family (Hsp40) member A3)
- SINHCAF (SIN3-HDAC complex associated factor)
- METTL9 (methyltransferase 9, His-X-His N1(pi)-histidine)
- TMEM208 (transmembrane protein 208)
- ABCE1 (ATP binding cassette subfamily E member 1)
- YARS1 (tyrosyl-tRNA synthetase 1)
- POLR2G (RNA polymerase II subunit G)
- BCS1L (BCS1 ubiquinol-cytochrome c reductase complex chaperone)
- SPAG4 (sperm associated antigen 4)
- POGLUT1 (protein O-glucosyltransferase 1)
- SEC24C (SEC24 homolog C, COPII component)
- P2RX5 (purinergic receptor P2X 5)
- ZNF706 (zinc finger protein 706)
- PAM16 (presequence translocase associated motor 16)
- RPLP2 (ribosomal protein lateral stalk subunit P2)
- MRPL11 (mitochondrial ribosomal protein L11)
- EIF3CL (eukaryotic translation initiation factor 3 subunit C like)
- DNAAF5 (dynein axonemal assembly factor 5)
- TLE1 (TLE family member 1, transcriptional corepressor)
- CKLF-CMTM1 (CKLF-CMTM1 readthrough)
- FGFR4 (fibroblast growth factor receptor 4)
- TOM1L1 (target of myb1 like 1 membrane trafficking protein)
- NARS1 (asparaginyl-tRNA synthetase 1)
- MRPL34 (mitochondrial ribosomal protein L34)
- DDX50 (DExD-box helicase 50)
- EIF4EBP3 (eukaryotic translation initiation factor 4E binding protein 3)
- NDUFA7 (NADH:ubiquinone oxidoreductase subunit A7)
- UQCRQ (ubiquinol-cytochrome c reductase complex III subunit VII)
